Organism: Homo sapiens
Source: Enrichr library LINCS L1000 Chem Pert
Set type: genes differentially expressed after treatment with a drug or compound
Resource: https://clue.io/

Up-regulated or higher (104):
- ACTG1 (actin gamma 1)
- NUDT21 (nudix hydrolase 21)
- SIRT3 (sirtuin 3)
- ADH5 (alcohol dehydrogenase 5 (class III), chi polypeptide)
- TOR1AIP1 (torsin 1A interacting protein 1)
- CDC42EP4 (CDC42 effector protein 4)
- CTRB2 (chymotrypsinogen B2)
- ARL4C (ARF like GTPase 4C)
- SYNGR3 (synaptogyrin 3)
- ZNF586 (zinc finger protein 586)
- MACROH2A1 (macroH2A.1 histone)
- ERGIC3 (ERGIC and golgi 3)
- MELK (maternal embryonic leucine zipper kinase)
- BSPRY (B-box and SPRY domain containing)
- CHGA (chromogranin A)
- TMEM258 (transmembrane protein 258)
- BCAT2 (branched chain amino acid transaminase 2)
- TBC1D1 (TBC1 domain family member 1)
- HUNK (hormonally up-regulated Neu-associated kinase)
- ZC3H7B (zinc finger CCCH-type containing 7B)
- PKP3 (plakophilin 3)
- CDH3 (cadherin 3)
- ABCA1 (ATP binding cassette subfamily A member 1)
- MAIP1 (matrix AAA peptidase interacting protein 1)
- UBQLN2 (ubiquilin 2)
- AP2S1 (adaptor related protein complex 2 subunit sigma 1)
- CCL25 (C-C motif chemokine ligand 25)
- CDHR1 (cadherin related family member 1)
- ATP6V0E1 (ATPase H+ transporting V0 subunit e1)
- ARID1A (AT-rich interaction domain 1A)
- POU5F1P4 (POU class 5 homeobox 1 pseudogene 4)
- ERLIN1 (ER lipid raft associated 1)
- CARHSP1 (calcium regulated heat stable protein 1)
- CACNG4 (calcium voltage-gated channel auxiliary subunit gamma 4)
- SH3BP5 (SH3 domain binding protein 5)
- C11orf71 (chromosome 11 open reading frame 71)
- BAG4 (BAG cochaperone 4)
- UTP14A (UTP14A small subunit processome component)
- GAS2 (growth arrest specific 2)
- FH (fumarate hydratase)
- DR1 (down-regulator of transcription 1)
- ASMTL-AS1 (ASMTL antisense RNA 1)
- IDE (insulin degrading enzyme)
- HNF4G (hepatocyte nuclear factor 4 gamma)
- RAD50 (RAD50 double strand break repair protein)
- LOXL1 (lysyl oxidase like 1)
- KNL1 (kinetochore scaffold 1)
- AMZ2 (archaelysin family metallopeptidase 2)
- NUSAP1 (nucleolar and spindle associated protein 1)
- CLDN7 (claudin 7)
- GPR22 (G protein-coupled receptor 22)
- ATG3 (autophagy related 3)
- DAZAP2 (DAZ associated protein 2)
- CD33 (CD33 molecule)
- RINT1 (RAD50 interactor 1)
- CDKN2A (cyclin dependent kinase inhibitor 2A)
- RITA1 (RBPJ interacting and tubulin associated 1)
- STIMATE (STIM activating enhancer)
- REG1CP (regenerating family member 1 gamma, pseudogene)
- UBE2C (ubiquitin conjugating enzyme E2 C)
- GRTP1 (growth hormone regulated TBC protein 1)
- CPA4 (carboxypeptidase A4)
- CNPY2 (canopy FGF signaling regulator 2)
- HSP90B1 (heat shock protein 90 beta family member 1)
- TCERG1 (transcription elongation regulator 1)
- ANKRA2 (ankyrin repeat family A member 2)
- NREP (neuronal regeneration related protein)
- DICER1 (dicer 1, ribonuclease III)
- ARL6IP1 (ARL6 interacting reticulophagy regulator 1)
- KLHL21 (kelch like family member 21)
- ATP6V0E2 (ATPase H+ transporting V0 subunit e2)
- FAM149B1 (family with sequence similarity 149 member B1)
- SMNDC1 (survival motor neuron domain containing 1)
- CHMP1B (charged multivesicular body protein 1B)
- HEMK1 (HemK methyltransferase 1, mitochondrial release factors N(5)-glutamine)
- VWA7 (von Willebrand factor A domain containing 7)
- PTK2B (protein tyrosine kinase 2 beta)
- SLC27A3 (solute carrier family 27 member 3)
- HSPH1 (heat shock protein family H (Hsp110) member 1)
- IGHM (immunoglobulin heavy constant mu)
- FBXL12 (F-box and leucine rich repeat protein 12)
- CD40 (CD40 molecule)
- CHRNA5 (cholinergic receptor nicotinic alpha 5 subunit)
- ELAVL1 (ELAV like RNA binding protein 1)
- AKAP9 (A-kinase anchoring protein 9)
- GOLGA2 (golgin A2)
- ASRGL1 (asparaginase and isoaspartyl peptidase 1)
- CMAS (cytidine monophosphate N-acetylneuraminic acid synthetase)
- CACNG5 (calcium voltage-gated channel auxiliary subunit gamma 5)
- CLTB (clathrin light chain B)
- FNBP1 (formin binding protein 1)
- PRCP (prolylcarboxypeptidase)
- CCDC59 (coiled-coil domain containing 59)
- BTD (biotinidase)
- EML3 (EMAP like 3)
- COL4A3 (collagen type IV alpha 3 chain)
- ANP32A (acidic nuclear phosphoprotein 32 family member A)
- RFC2 (replication factor C subunit 2)
- KIRREL1 (kirre like nephrin family adhesion molecule 1)
- TAF1A (TATA-box binding protein associated factor, RNA polymerase I subunit A)
- KXD1 (KxDL motif containing 1)
- CILP (cartilage intermediate layer protein)
- FBXO9 (F-box protein 9)
- H4C11 (H4 clustered histone 11)

Down-regulated or lower (77):
- ABI2 (abl interactor 2)
- ACAD8 (acyl-CoA dehydrogenase family member 8)
- ACAT1 (acetyl-CoA acetyltransferase 1)
- ACO2 (aconitase 2)
- ACTR5 (actin related protein 5)
- ADSL (adenylosuccinate lyase)
- ALDH9A1 (aldehyde dehydrogenase 9 family member A1)
- ALDOA (aldolase, fructose-bisphosphate A)
- ALOX5AP (arachidonate 5-lipoxygenase activating protein)
- ALPK1 (alpha kinase 1)
- ANK1 (ankyrin 1)
- ANXA11 (annexin A11)
- API5 (apoptosis inhibitor 5)
- ASGR1 (asialoglycoprotein receptor 1)
- ATF7IP (activating transcription factor 7 interacting protein)
- ATP2A3 (ATPase sarcoplasmic/endoplasmic reticulum Ca2+ transporting 3)
- ATP8B2 (ATPase phospholipid transporting 8B2)
- ATP9A (ATPase phospholipid transporting 9A)
- BABAM2 (BRISC and BRCA1 A complex member 2)
- BCL6 (BCL6 transcription repressor)
- CASP10 (caspase 10)
- CCL19 (C-C motif chemokine ligand 19)
- CD163 (CD163 molecule)
- CD3E (CD3 epsilon subunit of T-cell receptor complex)
- CLEC1B (C-type lectin domain family 1 member B)
- COCH (cochlin)
- COMT (catechol-O-methyltransferase)
- COX7A2 (cytochrome c oxidase subunit 7A2)
- COX7B (cytochrome c oxidase subunit 7B)
- CSGALNACT2 (chondroitin sulfate N-acetylgalactosaminyltransferase 2)
- CTRL (chymotrypsin like)
- CTTN (cortactin)
- CXCR4 (C-X-C motif chemokine receptor 4)
- CXCR5 (C-X-C motif chemokine receptor 5)
- DCAF8 (DDB1 and CUL4 associated factor 8)
- DENR (density regulated re-initiation and release factor)
- DGCR6L (DiGeorge syndrome critical region gene 6 like)
- DNAJB1 (DnaJ heat shock protein family (Hsp40) member B1)
- DUSP7 (dual specificity phosphatase 7)
- DYNLT3 (dynein light chain Tctex-type 3)
- EBP (EBP cholestenol delta-isomerase)
- ELAVL1 (ELAV like RNA binding protein 1)
- ETF1 (eukaryotic translation termination factor 1)
- EYA2 (EYA transcriptional coactivator and phosphatase 2)
- FFAR2 (free fatty acid receptor 2)
- GGCX (gamma-glutamyl carboxylase)
- GPLD1 (glycosylphosphatidylinositol specific phospholipase D1)
- GPR88 (G protein-coupled receptor 88)
- HBS1L (HBS1 like translational GTPase)
- HRH3 (histamine receptor H3)
- IQGAP1 (IQ motif containing GTPase activating protein 1)
- ISL1 (ISL LIM homeobox 1)
- KAT8 (lysine acetyltransferase 8)
- KIFBP (kinesin family binding protein)
- KIR3DL1 (killer cell immunoglobulin like receptor, three Ig domains and long cytoplasmic tail 1)
- KLF9 (KLF transcription factor 9)
- KLK13 (kallikrein related peptidase 13)
- METRN (meteorin, glial cell differentiation regulator)
- MFNG (MFNG O-fucosylpeptide 3-beta-N-acetylglucosaminyltransferase)
- MTCL1 (microtubule crosslinking factor 1)
- NAP1L1 (nucleosome assembly protein 1 like 1)
- NMT1 (N-myristoyltransferase 1)
- NRF1 (nuclear respiratory factor 1)
- NRSN2 (neurensin 2)
- NRTN (neurturin)
- NUCB1 (nucleobindin 1)
- OPLAH (5-oxoprolinase, ATP-hydrolysing)
- PPIL2 (peptidylprolyl isomerase like 2)
- RETREG2 (reticulophagy regulator family member 2)
- VCP (valosin containing protein)
- YRDC (yrdC N6-threonylcarbamoyltransferase domain containing)
- ZNF132 (zinc finger protein 132)
- ZNF451 (zinc finger protein 451)
- ZSCAN12 (zinc finger and SCAN domain containing 12)
- ZSCAN16 (zinc finger and SCAN domain containing 16)
- ZYX (zyxin)
- ZZEF1 (zinc finger ZZ-type and EF-hand domain containing 1)

Gene list: CPC010 MCF7 6H-BRD-A68065211-10.0
